Organism: Homo sapiens
Source: Enrichr library L1000 Kinase and GPCR Perturbations
Set type: genes differentially expressed after knockdown, knockout, mutation or overexpression of the named gene
Resource: https://clue.io/

Up-regulated or higher (300):
ACADL, ACOX3, ACR, ACTL7A, ACTR8, ADAM20, ADAM22, ADCY1, ADCY9, AGAP2, ALKBH4, ALLC, APBA1, API5, ARHGAP33, ARR3, ASIC4, ASTE1, ATF7, ATG4B, ATXN3, ATXN7L3B, AURKC, B3GALT1, BAZ2A,
BIN3-IT1, BLTP3B, BRD4, BRF1, C1orf159, C1orf35, CACNA1G, CACNA1I, CAMK4, CASP2, CCDC57, CCDC70, CCIN, CCT8L2, CELF3, CEP104, CFAP410, CFAP74, CGGBP1, CHAF1A, CHRNE, CHST8, CLDN9, CLEC16A, CNR1,
CPT2, CRADD, CRTC1, CSNK1G1, DBT, DCAF13, DCAF4, DCAF7, DDX28, DDX49, DENND2A, DGKQ, DHRS12, DHX38, DLG4, DMWD, DNAJA3, DNM2, DOCK6, DYRK1A, EEF1A1, EFR3B, ELAVL3, ELP6, EPB41L5,
ERCC4, ETFB, ETV2, EXO5, FAM182B, FNDC8, FOXH1, FZR1, GABRR2, GATAD1, GBX1, GGA2, GLE1, GMEB1, GPATCH3, GPR162, GPR25, GPR31, H1-6, HERC2P3, HERC3, HESX1, HLCS, HNRNPU, HTR1A,
HTR1D, HTR3B, HTR5A, HYDIN, IGFALS, IKZF1, IL23A, INPP5K, INTS11, ISG20L2, IZUMO4, JAK3, KCNH4, KCNIP2, KCNJ9, KCNQ3, KLHL20, KPNA1, KRI1, LENEP, LFNG, LINC00474, LINC02249, LLPH, LOC100129648,
LOC100287590, LOC100507284, LOC399491, LOC441601, MAP3K13, MAP3K14, MAP3K19, MAPKAPK5, MARK2, MBD3, MED16, MGC2752, MIER2, MKRN3, MKS1, MLL4, MON2, MRPL18, MTERF1, MTF1, MTHFSD, MTMR9, MYO10, MYRIP, NADK,
NCAPH2, NCOR2, NDOR1, NEUROD4, NFATC2IP, NFKBIB, NGDN, NLGN3, NOC4L, NPHP4, NR4A1, NUFIP1, OAZ1, OPA3, OR1D2, OR2S2, OR7C1, OR7E19P, OTOF, OVOL2, P2RX2, PCDHA10, PCDHB11, PCDHB13, PDCD2,
PDPK1, PEX16, PFKFB1, PIDD1, PIN1P1, PKDREJ, PNN, POM121L2, POU2F2, POU3F2, POU6F1, PPAN, PPIA, PPIEL, PPIL6, PPP4R4, PRDM13, PRDM8, PRKACG, PRPS1L1, PSG4, PSG9, PSKH1, PSMB1, PVT1,
RBM12B-AS1, RBM19, RECQL5, RFC1, RGS12, RGS6, RMND5B, RNF122, RNF220, RNF40, RPS4X, RRP1, RUNX2, SAFB, SATB1, SCAND2P, SDHAF1, SDK2, SETD4, SF3B1, SFSWAP, SHCBP1L, SLC22A14, SLC4A5, SMG7,
SMIM8, SNX4, SOX21, SPATA6, SPG7, SPPL2B, SPSB3, SPTBN4, SRF, SRRT, SRSF1, SRSF10, SRSF5, SSX5, ST7, STRADA, STRN, STX2, STXBP5L, SYF2, TAF1C, TAFAZZIN, TATDN2, TBKBP1, TBR1,
TBX4, TCAF1, TCF25, TCP10L3, TEX15, TFIP11, TNPO2, TNXB, TPT1, TRADD, TRNAU1AP, TRPM8, TSSK2, TTC21B, TULP2, UBC, UBE2Q1, UBXN7, URB2, UTP25, VAV3, VN1R1, VPS26C, VRK3, VWA7,
WBP4, WNT10B, YJU2B, YY1, ZBTB3, ZFP2, ZKSCAN5, ZNF136, ZNF224, ZNF227, ZNF235, ZNF268, ZNF276, ZNF287, ZNF324, ZNF384, ZNF419, ZNF45, ZNF551, ZNF614, ZNF688, ZNF778, ZNF79, ZNF8, ZSCAN32

Down-regulated or lower (300):
NKX6-1, FGF23, ADRA1B, CNGB3, APOBEC3F, WNT8B, CORIN, PLA2R1, FGF20, ARFGEF2, BTN1A1, TAS2R7, MTRF1L, ID2B, H3-4, SPTLC3, LRRC14, DKFZP434C153, AGBL3, PSPN, FGF22, PTPN22, KCNK15, ENTREP3, SLC25A30,
SEMA3D, CDKL1, CMKLR1, SAP30, TOMM22, GBF1, ZNF362, PATJ, KCNA4, MS4A2, ZBTB33, ACOXL, EXD3, CD33, PCDHB17P, KIAA0319L, CASS4, FCGR1BP, PHF20L1, TDRD1, MINAR1, PRKN, SMIM2, PDE12, GPR45,
IGLV6-57, CCAR2, GDNF, FGF8, IFNA6, S100G, HRH4, CEP250, KAZALD1, SGCD, ADRA1A, FOXD2, TAS2R16, TMEM39A, FAM204A, STK3, MIA2, TEDAR, ANKS1B, RAD21L1, SLC4A2, NIN, MPL, PLCB2, OLAH,
CCDC144A, LOC100507630, SCN9A, FAM224A, MBL1P, DESI1, REPS1, SNX29P2, VENTXP1, SLC6A20, MINK1, PTPRJ, ZBTB6, PARD6B, CAPN11, CREG1, CDY1, MAPK4, DELEC1, CFAP46, TRIM10, PPP1R3A, ADAM18, NTRK1, MLNR,
SCN7A, ZNF355P, ATP2B3, MTNR1A, PRO2012, EPB41, SNTB1, HNF4G, LOC100130331, LOC100505960, ULK4, ATP6V0A2, ATP9A, PRO2964, H4C13, UNC93A, HIF1A, ZNF407, CEP41, SBSPON, ARHGEF12, GRM1, IFNA2, GYPE, OR2J2,
LRTM1, SIRPB1, NHERF4, OR2F1, BTC, CFAP68, MYO7A, STOML1, KIR2DL5A, CXCR6, MAP3K8, DCTN1, SIGLEC8, SLC7A5, FSTL4, GNAT3, UBOX5, IFT54, NABP1, SSTR1, PKD2L2, AMELY, INVS, IFNA1, THOC5,
SLC8A1, PDCD1LG2, HOXB8, NAA80, CLUL1, GLRA3, GPR50, NF2, TCN2, THTPA, MYH13, KRT35, LOC257152, MTMR8, EDDM3A, P2RY6, TEX12, PCSK6, ALOXE3, SPO11, RAB3A, FBXO24, MAGEB4, C5AR2, PSMA5,
JPH2, YIPF4, NACA2, ZIC4, DNASE2, PCDH11X, TRAPPC9, GAS2L1, GRIK2, USP53, GEMIN7, ADGRV1, PF4V1, P3H3, RAPSN, EFNA4, LOC57399, RFX3, CRYGC, AFF2, NCDN, DMC1, SCIN, GFM1, IL5RA,
LINC00837, MXD1, RSBN1, ELF5, GABRG3, NHERF2, HERC4, NECTIN1, COL4A3, AMOT, NPHP1, VHL, THRA, ANKRD36BP2, KRTAP1-3, ANP32A-IT1, ATP1B4, SIGLEC7, ACKR2, BORCS6, ATOSB, SCN11A, SLC5A4, H2AP, MCFD2,
GALK2, ANKRD34C, WARS2, FGD2, IGHV5-78, KIR2DS1, ABO, XIAP, MTNR1B, SNCG, CATR1, NOX3, CCRL2, ZNF674, PTGDR, SPINT3, COX10, MYH7B, MRPS18C, OR2F2, BAIAP2L2, CD58, SEC24D, PTK7, ZFP64,
KNL1, MYO7B, ASMT, P2RX3, LOC100130741, IKBKE, AMPD2, PPP4R2, KRTAP2-4, BPESC1, H3C1, PRDM16, CNTN6, NPRL3, LOC1720, HOXC11, CRYBA1, QTGAL, GDF5, LOC100127886, N4BP2L1, XYLB, GNRH1, LRP1B, MYLK3,
FAM186A, ZBTB7C, LONRF3, NCLN, CR1, DDO, SOX12, PAX4, ACVR1B, FOXRED2, HNRNPA3P1, ATP11A, SHANK2, EYA3, DYM, KRT36, ZNF80, THPO, ONECUT1, PRX, RARB, FOXE3, FKRP, INKA2, LARGE1

Gene set: DYRK1A knockdown 96h HEPG2
